Silenced gene: STOML2
Species: Homo sapiens
Database: CM4AI KOLF21J CRISPRi Gene Perturbation Atlas, Harmonizome

Up-regulated genes (181):
ABCC12 ABCG4 AGBL4 AKR1B15 AMPD1 ANKRD2 ANKRD34A APOA2 APOF AQP3 ARF6 ASB10 ASB11 ASCL1 ASGR2 ATOH7 BMAL1 C11orf91 C15orf62 C4BPB C8orf90 CASP9 CATSPERB CCDC177 CCDC38
CD209 CDHR5 CES4A CFAP157 CFAP184 CHRNA10 CHST5 CHUK CLCA1 CLDN2 CLRN3 CNR2 COX6A2 COX6B2 CPO CPSF4L CRB3 CTAGE9 CTSS CYS1 DGAT1 DHRS4 DNAJB13 DNMT3B DPEP2
EBF2 EOLA1 EOMES ESPNL F2 FAM86B2 FGL2 FIMP1 FRG2C GAB1 GATA1 GBP3 GDF9 GLT6D1 GMFG GOLGA6L10 GOLGA8N GPBP1 GPR151 GTF2A1 H3-5 HEPHL1 HLA-DQB2 HNF4A HPR
HS3ST6 IGSF1 IL23R ILDR1 INHBC KCNA2 KCNV1 LBHD2 LCN15 LOC107986837 LOC112694756 LOC124906010 LRG1 LRRC72 LTA MAGEA10 MAPK8IP2 MAPK8IP3 MB MEP1A MEPE MESP2 MINDY4B MORN5 MOSPD2
MPIG6B MTMR6 MTNR1B NAPSA NBPF10 NFILZ NPAP1 NT5DC4 NUTM2B NUTM2F OAS2 OAZ3 OR10G3 OR14A2 OR2AG2 ORM1 OSBPL8 P2RX3 PCDHB1 PDCD1LG2 PDYN PITX1 PLA2G4D PLEK2 PON1
PRKACG PROB1 PROKR1 PROX2 RAB10 RAB41 RGL4 RNASET2 RNF113B RSAD2 S100B SCGN SERPINI2 SHISA8 SHOX2 SIGLEC7 SLC36A2 SLC48A1 SP100 SRARP STK3 STX1B TBC1D10C TBC1D26 TBCEL
TCP11X2 TEX101 TFEC TGM3 TH TIMD4 TMEM275 TMEM45A TMEM52B TMPRSS6 TNFSF10 TNR TP53BP2 TPPP TRIM15 TRPC5OS TRPM5 TSACC TSPAN1 TTC9B UBE2U UCP1 WDR26 XPNPEP2 YPEL1
ZBTB7C ZMAT1 ZNF132 ZNF208 ZNF436 ZNF831
